# CPD003 MCF7 6H-fosfosal-10.0

Organism: Homo sapiens
Source: Enrichr library LINCS L1000 Chem Pert
Set type: genes differentially expressed after treatment with a drug or compound
Resource: https://clue.io/

Up-regulated or higher (68):
ABHD4, ACO2, ACOX1, ACTL6B, ACTL8, ADGRB1, ADRB3, AIPL1, AKR1C1, AOAH, APIP, APOC4, ASF1B, ASGR2, ATP6V0E1, BAHD1, BCAT1, BCKDK, BCR, BTBD7, C6orf62, CAT, CCL5, CCR9, CDH10,
CEP135, CIB2, CLPP, COCH, COL2A1, CPNE6, CYB5B, DHRS2, DOCK9, DPYD, EDEM1, EHMT1, EIF1B, EPS8L1, EXOC7, FAM184A, FBXL6, FLOT1, FOS, G3BP1, GYS1, HERC4, HHLA1, IARS2, IFNA2,
INPP5K, INTS9, ITPR3, LYN, NCR1, PAK4, PIK3C3, PITX3, POLR2I, PSMA7, RFC5, SLC25A13, TCTA, TLR4, TMEM50A, ZNF821, ZNF83, ZNF862

Down-regulated or lower (95):
ABCA4, ABCD3, ACLY, AKIRIN2-AS1, ALDH3A2, ARMH3, ASMTL, ATP2B2, ATP6V0A2, ATP6V0E1, ATP8B2, BECN1, BLTP2, BNIP3, CBX8, CDK10, CLEC16A, CTRB2, DNMT1, DTNA, EDA2R, EFCAB11, EPAS1, F7, FERMT2,
GGCX, GMDS, GMFB, HAVCR1, HMOX1, HSPA13, HTR5A, IL16, IL17RC, IL6ST, IMPG1, INO80B, IREB2, ITCH, ITIH4, KPNA6, LDB3, LEPR, LIMK2, LONP2, LOX, LRTM1, MAP3K12, MAPK13, MARCKS,
MOCS2, NOTCH2, NPEPL1, NPM1, NPM3, NQO2, NTRK2, NUP50, OR2W1, OSBPL7, PCBD1, PEX1, PI3, PIK3R4, PKLR, PLXNA1, PPP1R14B, PRX, RASL10A, REEP4, RFPL2, RFX1, RGS5, RIMS2, RNASEH2A,
RPA1, RPL18, RREB1, SERPINB13, SMYD3, SNX13, SOD2, SOX11, SPINK2, SYNRG, TADA3, TAF6, TAF7L, TBC1D1, TDRD3, TXNRD1, UBE3C, UMPS, WNT7A, WSB2
